Gene set: PDGFRA knockdown 96h HT29
Species: Homo sapiens
Database: Enrichr library L1000 Kinase and GPCR Perturbations
Set type: genes differentially expressed after knockdown, knockout, mutation or overexpression of the named gene
Resource: https://clue.io/

Up-regulated or higher (300):
STAP2, TCP10L3, TMEM238L, CIITA, BSN, GPER1, NCOR2, SAFB2, EIPR1, RABEP2, WRAP53, CXCR5, NEMF, ZZEF1, RAB35, TNPO3, MCC, NEU2, FSHB, AIRE, TRBC2, MTHFD2, SLC20A2, CPVL, PPARD,
APOL5, CLCN7, LOC730227, TCL6, ADGRL1, UBFD1, APC2, PCID2, SPRED2, MAD2L1BP, P2RX2, TSC22D4, ZNF384, TTPAL, ITGAX, S1PR2, NOP14-AS1, AGRP, CRYBA4, RUNX2, RMND5B, CD40LG, PEF1, ERN1, KIF3B,
CUL7, FAM76A, IGFALS, AMBN, ULBP1, OTUD7B, CDH20, MOK, MAP4, BACH1, BTNL2, CLDN14, RDH8, RGSL1, GSK3A, LTK, TAF6, ZNF335, MYBBP1A, LTA, GDAP1L1, MORC3, RPS28, THAP11, RCE1,
CD5, TRPM1, SIX6, MTNAP1, HLA-DRB6, CRYGC, SERPINA3, HUWE1, CCDC92, POLH, ZBTB40, SRPRA, KCNIP1, GSTZ1, PCYT1B, FCGR1A, CXCR3, TTC39A, TACR1, ZNF408, SSR2, COLEC12, FBXW10B, SRPK3, SPIN2A,
BTN2A1, RPS19, CTNS, MYL7, FRS3, B3GNT4, KDM6B, RNF40, RRN3P1, FOXO4, GNL3LP1, CCDC9, RBM19, TNIP3, FYCO1, ZMIZ2, HFE, PTPRJ, SQSTM1, RGS7, ZNF280B, TAS2R3, MAP3K10, WDR59, CCL7,
INPP5K, TTLL3, ZFP36, GOLGA6A, SGSM2, DXO, GGA2, TRIM62, CDON, SCUBE3, TMEM151B, ZNF263, KATNIP, SLC25A42, TBX4, ADCY1, PHYHIP, DDX49, STX6, CRHR1, NECTIN1, TNIP2, PRKAG2, MINK1, CELF3,
CABP2, LSM2, C13ORF41, NEUROD2, IGHMBP2, OPRD1, PRRG2, DPH2, ENTPD7, YJU2, SMARCD1, ROBO4, RSRC2, PRDM9, LOC100131825, SPDEF, ABHD4, TAOK2, CFAP410, PI4KB, HSF4, CEP250, SSRP1, CBL, PKDREJ,
EPHA5, CLOCK, SLC1A4, CSF2RA, KIAA0509, HSPG2, LOC100131532, CTLA4, HOXB5, MMP24, PCDHGC3, KCNC2, CENPT, CHRNA4, HSD17B14, S100A4, LINC01558, SMG6, NDOR1, DDIT4, BBOX1, MASP2, TRMU, BAIAP2, TOP3A,
KRT84, ATP2B3, PDE11A, DHDDS, GP1BB, HLA-DOA, HCRTR1, MAMLD1, ITGB1, POU3F4, PVT1, MYOG, CACNA2D1, POU6F1, RASGRF1, SLC35H1, PAK3, TRMT9B, OR7A17, CHRND, BCL2, MAP1A, BMP8A, AANAT, RSPH6A,
TRIM17, MED8, UBXN7, INPP1, TAB1, LFNG, NRSN2, SPP1, POFUT2, CADM3, IKZF4, HMGXB3, FBXL18, PLOD3, MRPL41, TEX41, PTCH2, MLLT10, LAMA1, GRM1, ATP6V0A1, CCDC82, LOC399904, OSGIN1, DLX2,
ARHGAP35, HMGA1, IL23A, OR10J1, ZNF589, GPR31, CTRL, PLXNB2, WSCD2, DGKG, SCAND2P, TADA3, P2RX7, INTS11, TRIO, PRDM4, ZFPL1, NKX2-8, SLIT1, FAM20B, LIPE, SLC6A5, PROZ, SPATA31C2, PHEX,
PAX3, PCIF1, NR1H2, LOC157562, PRSS53, CHRNA6, MCOLN1, DGCR5, PCDHA5, TBX10, CACNA1B, IL1A, LMTK2, HAP1, SP3P, GGA1, RECQL5, BAZ2A, SLC66A3, TRPV5, ATN1, ELOA2, ACTL6B, FGF6, MCFD2

Down-regulated or lower (300):
EPPIN, CEP135, AGO4, OPLAH, SMAD5-AS1, SCCPDH, CRYGB, CDKL3, ID2B, NIF3L1, PIAS2, CCT8L2, FLJ21369, PPIAL4A, PPIA, HOXA2, PFDN4, DMC1, PIK3R3, OR1A1, EDDM3A, PSMD5, HERC2P3, SLC5A4, MUC7,
ADRB1, CHRNB3, TTLL5, ACOT11, LOC100294145, SACM1L, FAM224A, RPL9, LOC400084, GP6, NMBR, RPS10, PCDHB17P, CLTA, GID8, ADARB2, ZNF75D, RPS24, OPRM1, TM2D1, ZBTB1, ANKMY2, DTL, RWDD2A, CRYBA2,
EFCAB11, LIMS3, ITGB3, RPL19, ZFY, LGALS8, GARNL3, ADAM7, CDH9, SPIDR, HABP4, CCAR2, MRTFA, CLN5, PLA2G2E, IFT38, MAGEB4, TRIM38, BCO1, SCIN, PMS2P4, LGALS4, EEF1A1, OR7E19P, PLAA,
ALLC, PREP, TLL2, FBXO5, FAM124B, SLC35A1, ILF3, NPY2R, RPS29, NSUN6, ZSCAN12, TAAR3P, GABARAPL3, GPR173, SENP5, TPRKB, SPACA1, TMPRSS15, NFYB, PHGDH, LYRM9, CDH6, EEF1G, GSTA3, FASTKD2,
SBSPON, NUP54, IVNS1ABP, ZNF391, ZNF14, MED31, KRT38, CD2, FOLH1, OR2H1, MAL, TOR3A, TNN, FLJ11710, RAB15, DCAF8, RPS15, SPAM1, SPATA6L, ATXN3, HACD3, ANKRD34C, SUMO1, PRPSAP1, GNAT3,
GPR32, RPS6, MAP4K2, EXPH5, ABCD2, RBM25, FABP5, H4C13, MAN1A2, KIF24, DRD1, SNRPD3, TRPC7, NDUFA2, HOXD3, SMC2, PPP2R2B, FMO6P, GRN, ZNF35, ANKMY1, EXOSC2, RPL27, KIAA0087, RPL17,
MYCBP, NUP214, NKX6-1, RPS12, MPC2, LSM14B, VPS28, EXOSC7, UQCRFS1, SH3BGR, PRPF4, GRIA4, SLC24A2, GAR1, H2AC4, GTSE1, RFX3, RPS18, OR2B2, CD300A, E2F1, ZNF639, ARHGEF11, KIAA0586, RPL23A,
LIMK2, KDM5A, SMC3, SCN3A, CCT6B, CAT, NCOA2, SNW1, CEACAM4, PLA2G5, GP5, AURKA, SMR3A, TCP10L, GPR50, ELP1, ADAMTSL4, ZNF253, DDX47, ENPP4, DNAJC16, TAS2R7, RPL41, SPATA6, SLC13A4,
RPLP1, RBM12, RNLS, NSL1, IFNA6, PFDN1, RPL30, SRP19, ASAP1-IT1, FANCA, GABRG3, DENND2D, RBMXL2, TPT1, CYP2A7P1, ZNF440, CCL25, RABEPK, TADA2A, PRMT2IP, PRKAA1, MARCHF5, PDSS2, ZNF550, CLUL1,
ZBTB14, IFT54, ANP32CP, XPA, KRT76, F2RL3, ANAPC13, RP2, GAD2, SHC3, HTR1F, HEPH, BRD8, ZSCAN16, TTC21B, KIR3DX1, CYP2R1, POLR3F, AKAP5, ADGRE3, MTNR1A, OPRK1, LOC441601, CDC23, ANKRD36BP2,
CEBPB, RPS3A, SLC25A17, COPS5, MED28, RPL7A, NCAPH, EEF1E1, SPRING1, CYP2B6, IL33R, PARP1, EIF2S1, DPH5, EXOC6B, FBLN2, FAM13C, SDHB, NUP85, PLA2G3, SPANXC, RBM34, LSM14A, XRCC1, RBBP4,
ZNF205-AS1, RPS15A, NLGN4Y, PIK3CG, RPL32, ZFP64, GABRA2, CDKL2, COL19A1, HOXB8, RNF2, COX11, POMZP3, OR3A2, SCNN1D, RTF1, LY6G6E, ELAC1, TMLHE, ZNF510, GCFC2, SRPK2, ECH1, RPS4X, ANAPC10
